Organism: Homo sapiens
Source: Enrichr library LINCS L1000 Chem Pert
Set type: genes differentially expressed after treatment with a drug or compound
Resource: https://clue.io/

Up-regulated or higher (38):
ZWILCH KHDRBS3 RARB ZNF83 NFKBIA COLGALT2 LMX1B NR2F6 HUS1 IER3IP1 PMP22 MARS1 ITGB3 PMPCA BCL6 CDKN1B ZNF862 BTN2A1 BMP7 EPS8 ATN1 ST3GAL6 ZWINT PRY CRLF1
PNLIPRP2 CWC25 DKFZP434A062 KAT7 C2orf72 HBB BCL11A PRPF18 LIG3 TPI1 ZNF821 NPBWR2 TCF12

Down-regulated or lower (28):
ADCY2, AKR1C1, APIP, ARHGAP25, BNIP3L, CACNA1I, CARTPT, CASKIN2, CASP3, CD300A, CD44, CDC27, CEACAM5, CREBL2, DCAF6, DSG2, EDA, EHD2, EPB41L1, ERVMER34-1, HERC6, JMJD7, KIF14, PHKB, POLE2,
PTPN6, SLF2, TMEM267

Set: CPC006 HCC515 6H-hli 373-10.0
